# CRCGN011_HEPG2_24H:J14

Organism: Homo sapiens
Source: Harmonizome dataset Carcinogenome Chemical Perturbation Carcinogenicity Signatures
Set type: small molecule perturbation
Association: gene-small molecule perturbation associations by differential expression of gene following small molecule perturbation
Measurement: gene expression by L1000 assay

DMSO perturbation at 24 h in HEPG2 (Carcinogenome)

Increased expression (32):
RRS1, GPATCH8, PPARG, E2F2, INPP4B, PRR15L, ABHD6, NMU, PFKL, RXYLT1, PLSCR3, SSBP2, CCNF, PCDHB11, TESK1, LCN2, MGAM, CTSD, GOLT1B, KLHL9, SELENOW, NME2, CEBPD, TZMP1, BCL7C,
GUK1, H1-10, RAB21, CYCS, RAI14, TMSB4X, ANXA1

Decreased expression (22):
HEATR1 CD320 LDHD CCDC86 GNA11 GNAS OXA1L PCNA EIF5 DNAJA3 CHEK1 DSG2 AZGP1 NR2F6 SLC35F2 HLA-DMA ASAH1 C1RL TNFSF8 IL13RA2 FOS NAT10
